# GSE151612 4 V 11 PRACINOSTAT HUMAN

Organism: Homo sapiens
Source: Enrichr library RummaGEO DrugPerturbations 2025
Set type: genes differentially expressed after treatment with a drug or compound
Resource: https://rummageo.com/

Up-regulated or higher (790):
CSNK2A2, LACC1, VAV2, ISCU, ASB13, ANKRD33B, CCDC85A, CYTH1, ENDOD1, GYPC, CYBB, CES3, EPHA4, MEF2D, MUC19, ACSL1, PPP2R5C, SAMHD1, ISG20, ATP8A1, PTK2B, FNDC1, ALDH1B1, KLHL26, FOXP4,
PHC2, ST6GALNAC4, GPR160, MEF2B, SFMBT2, NAALADL2, RHOBTB1, BTBD2, SIX1, LAMA5, CD63, LILRB2, TNFRSF10B, CREM, RIMS1, HLA-DRA, TESPA1, STAT5A, RPL22L1, WASF1, AURKAIP1, EIF3G, KATNAL1, IKBKE, OAZ1,
TNIP2, GNA12, CIB1, RASA4, RCAN3, SEMA4D, GADD45B, METTL26, MYOM2, ARHGEF37, MMP15, ATP6V0A1, GRM8, VPS37A, B3GNT5, UGT8, GDF11, PNPLA6, CDC34, SNAI3, FBXO25, RNASE12, PLD4, SCAND1, REEP6,
ZDHHC11, SPRYD7, CCNG1, COL9A2, MAB21L1, TBC1D30, ZFPM1, PPP1R12C, IER5, MTMR6, CD38, RERGL, PHLPP1, TRIO, AP3D1, TUFM, RAB28, BCAT1, ZNF320, PPM1H, PITPNA, GSTP1, ZNF57, AP3S1, PRKCD,
RPS26, PAX8, PREX1, HLA-DRB3, NIBAN3, ST8SIA1, NEK6, UBL3, RB1, LRP6, PLEK, LARGE1, HOMER3, PALM, IRF1, C12orf75, IL10RA, OBSCN, RUNX1T1, ELP3, EIF2S3, FOXP2, PRCP, ALPK1, UQCC6,
RASSF3, TNFRSF10D, PDLIM2, CHST2, ICAM3, GPER1, AP1AR, NANS, LPP, MYL12B, CNRIP1, ASIC3, HOXB3, CLDN23, HNRNPLL, ZNF77, CCDC71L, HOXA6, DGKQ, PPP3CC, MYL12A, IRF5, ARL6IP5, PPM1L, PACSIN2,
PLXNC1, NCF4, NCKAP5, DENND10, AKR7A2, DVL1, PID1, TM9SF3, RECK, LRRIQ1, TSPO, ANKRD34C, FDFT1, KAZALD1, ZNF525, OPRL1, ADAM15, PIP5K1B, FLYWCH2, GNB1L, HMBOX1, GNG2, AACS, CACNA2D1, FGD2,
PCGF2, ACY3, SERPINA9, TFCP2, MOXD1, SLC9D1, B4GALNT3, BTN2A2, NOL4L, SARM1, CCDC85C, KIAA0040, NFATC2, ETNK1, LRIG1, PEX5, HYCC1, UQCR11, HTR3A, DYRK2, ACAD10, JAZF1, CBFA2T3, NALCN, ABCA6,
BTN3A2, ERICH1, SYBU, B4GALT6, RPL17-C18orf32, DPY19L1, CAMK1D, PRICKLE2, TEX19, ARF3, BTN3A3, TRPC6, SLC25A6, ADD2, TICAM1, GAK, TFEC, PKP4, VNN2, RALGDS, PLEKHM2, SYNPO, ZNF768, ONECUT2, PAQR3,
UBE2N, TAC3, C20orf96, KBTBD11, GDPD5, ADA2, CSF2RB, WDFY1, SYNGR1, CAMKV, DENND1C, RFXAP, HLA-DPA1, SPON2, CORO1C, CCDC144A, SMIM14, PDE8A, AIM2, ZNF816-ZNF321P, AMFR, NEURL1, MGLL, CLEC16A, RPL3,
TSC22D4, ADORA2A, CLTCL1, ATP5F1C, NT5C3B, TMEM63C, MREG, SLC1A1, MATCAP1, KLHL30, CCDC152, CISD3, LCP2, FGF14, PELI1, FRAT1, TXNDC16, CEND1, MAP3K1, RPL12, ZNF665, ENHO, MAP3K20, IGSF9B, SYT12,
SMAP2, INPP5E, EHBP1L1, MTM1, PI4K2A, ZDHHC18, PRPF38B, MFSD2A, HS6ST1, HGSNAT, ENO2, HEMGN, AGFG1, OVCH1, HLA-DRB5, SLC15A3, SLC30A3, PARVG, FBRSL1, GTF2IRD1, TBPL1, MEIS1, LRCH2, SSBP4, TCEA2,
ZNF30, CCAR2, HPCAL1, JUP, RGS9BP, CCDC126, NR4A1, PTMS, HLA-E, SLFN11, TNFSF15, ASPH, NRGN, XKR6, C2orf81, CYS1, SPATA13, CYTH3, TPCN2, STX3, IQSEC1, USP12, MICOS13, QDPR, CTBP1,
TJP3, PMEPA1, APOBEC3G, STX7, USP2, CAMK1, NRXN2, SLC35C1, KEL, MRPL42, KCNH8, NACA, KIF3A, ADAM19, RUNX3, PDZRN4, BCAR3, POLR3D, POU2F2, MAPK10, MYADML2, RHBDF2, NR2F6, CATSPERD, FRY,
FERRY3, PPM1F, INTS9, EDA2R, PLXNA1, PPM1E, LHFPL6, ATP11A, RARG, PKN1, MRFAP1, SSBP2, LGALS9, SH3RF1, CRACD, LILRB1, CCM2L, KIAA1549L, ATP6V1B2, RNGTT, MRPL43, USP30, ARL4A, TTC23, ARHGEF35,
ZBED11, MAP3K7CL, PCDHGA6, EEF2, CAMLG, TUBB3, HSD17B12, ARRDC4, A4GALT, ITPR2, APOBEC3D, ZMIZ1, DEXI, JUND, ABHD6, BSG, SYNGR3, PWWP2B, DOCK6, KCTD10, SLC41A1, ADAMTSL5, GTF2E2, BEND5, FAM241A,
SLC7A7, PAG1, UNC13B, ANXA6, VCL, SH2B2, FCRLB, ZNF415, NUDT16, PPP1R9B, NLGN2, INF2, ZNF596, ZNF318, CPEB2, PXDNL, FMNL3, CSNK1E, BTN2A1, ATF7, PTGS1, NINJ2, DIPK1B, FOLR2, ASAP3,
LRRC23, ARHGAP44, AIG1, SLC6A5, HMCN1, ITGB7, PCNX1, DCN, RGS10, HDAC5, GLIPR2, MLF2, KIAA2013, DCTN6, THRA, SH2B3, ROCK2, TESC, B3GALNT1, EIF3C, TMBIM1, CD99, IQGAP2, FBXL5, SAMD14,
TMEM130, KMT2D, METAP2, C13orf46, PCDHGB4, HCK, SPATA20, AHNAK2, TRIM35, KLK1, PTEN, RHPN1, DYM, ROBO1, EEF1A2, PCDH9, TMEM237, CRADD, LLGL1, CCDC184, GRK6, KCNMB4, RHOG, LRRTM4, IFFO2,
GABRB2, PIP5K1C, FRMPD3, NLRC3, ISL2, MPST, GNAZ, MAP9, HLA-DOB, BMP1, INPP5A, PLEKHJ1, SLC22A7, SLC25A23, MTX3, SLC25A42, TREM1, EIF2AK3, TBCC, RAB9A, NAB2, CTBP2, OR5H2, C16orf54, CAND2,
TXNL1, MTUS2, PNKD, SEC11C, BMPR1A, CLVS1, PRR13, DEPTOR, BCL11A, KHK, HLA-DQA1, ZNF467, EEF1A1, PDGFB, GALNT14, MYG1, STXBP1, AVPI1, FAM167A, TBXAS1, ALDH4A1, TLE6, CNNM4, NT5C3A, PTPRH,
TRERF1, ADGRA2, PCGF3, INKA1, CPPED1, RHOBTB2, DST, PPP2CB, EXTL3, CCDC154, POLR1D, PPP1CC, CD3E, R3HCC1, SOS1, KBTBD8, MPZ, UGT2A3, CD74, COL23A1, PIEZO1, TMEM273, STAT5B, KCNH2, JAKMIP2,
PIK3R5, STK24, PCDHGA7, IDS, TAF4B, SNAPC2, GALNT1, WFS1, EYA2, GLTP, THY1, CD48, HIP1R, PACSIN3, MED28, ARHGEF28, HPS6, ARID3A, MC4R, C11orf24, SCD5, NLRC5, MAPKAPK3, JAML, BLK,
TOB1, NBPF15, RIMS2, RPL41, SESN3, FOXO6, NIPAL1, GPR15, ALOX15, RNF175, PITPNC1, OR5H6, LRCH1, ENPP3, PLXNB2, CD163L1, ITPRIP, ANKRD13A, GPX4, GPR132, SLCO3A1, NUGGC, GLRX, TADA2B, TUBB6,
PTP4A3, TMEM178B, SMIM29, PXDN, SCARB1, CLIP2, RASGRF2, HOXA7, CAPN7, COX15, ARFGAP3, FBXW8, EBI3, APOBEC3C, CRACR2B, FITM2, LANCL1, EFHD2, PREB, HLA-DMB, ATOX1, TDG, C3AR1, PTPRS, MPC2,
MYO1D, NEDD4L, SSBP3, ADRB2, VASN, GRK5, EEIG2, MYO5A, MTMR9, PANK1, SOX4, ATP13A2, MRPL4, ZNF347, GCHFR, PLPP1, VCX, DENND5B, ATP13A4, NUDT11, NANOS1, KANK2, ALKBH3, SLC8A1, WFIKKN1,
RNF122, CRIP3, HLA-DQB2, PATE4, PLCB2, HEG1, CFAP20DC, ESPNL, MYO7B, LAP3, ARL2, CHRND, EIF4B, TTYH3, SMPDL3A, EPOP, CUX2, PDE4A, CFAP58, TBC1D4, ERI1, CNOT7, SYNE3, CHSY1, FMNL1,
EEF1AKMT1, OSBPL8, HLA-DRB1, PRDM4, SH3BP5, B2M, ATXN7L3B, MFSD6, LIMS2, EIF5A2, SLC7A8, ADGRD1, UBE2J1, HOXB4, CUX1, AKAIN1, ADGRL1, FAHD1, DENND6B, GAMT, TCTN3, BTN3A1, ATXN1, ATP8B3, ICAM1,
RTKN, ROBO2, ST8SIA4, DGKD, HDGFL2, KIAA0930, MKNK2, ADGRE5, PARP9, KCNMB3, RPL9, DNAJC12, CHMP7, MAPRE2, CCL4L2, CNIH1, HOXC4, NLGN4X, LDB2, OVCH2, KIAA0513, NUP62CL, LZTS2, RAPGEF5, RASGRP3,
FYN, DNAJC10, GRN, AKIRIN2, SYTL2, TRAPPC5, CSRNP3, UBE2A, CCDC69, UBE2O, SLC35D1, FGD6, NRROS, NDUFA11, DOK2, CYP4V2, CCDC24, METRN, KCNN4, MYBPHL, CYB5R3, TRIM9, PPP2R2A, SMIM20, NDST1,
AHDC1, AGPAT2, SLC23A1, PODXL2, WRN, SLC38A3, PPP1R2, HLA-DOA, PODXL, CALHM1, BOD1L1, IMPDH2, ATP10D, MCTP1, MYH11, EPB41L2, ADGRB2, DAPL1, CARD11, GNG7, NDUFA12, GALNT3, KYNU, TRAF4, IL17RA,
DYRK4, TWF2, ZNF831, ASPNAT, LIMK1, GPN3, SULT1A1, TNFSF8, FAABTP, GAL3ST3, STAC3, SGMS1, RGS19, CNTNAP5, TSPAN18

Down-regulated or lower (747):
APOL5, CBR1, HMOX1, FECH, TCEAL8, IFIH1, METTL15, STAT1, DERL1, PLXNB1, CLIP1, TBL1Y, GPCPD1, VAPB, MSANTD3-TMEFF1, C4orf54, CDR2L, RPS6KA3, MICU3, BCAT2, ALCAM, DNAJA4, TULP4, LMO7, EPB41L5,
OSGIN2, TSPYL5, ARL15, ZNF606, TDRKH, ZNF222, BCL2, PRAF2, PIGM, DUSP3, ZNF345, ZNF100, GFI1, TTC14, BACE2, ANGEL2, ISYNA1, TCL1B, ATP2B1, PSMD13, SLC38A5, TGFBR1, FOXH1, TRANK1, ARHGAP24,
TRMT10C, SCCPDH, SP140L, SIX4, GPR137C, ZNF26, IL2RA, NBPF3, RPP25, LIAT1, PARP12, TBC1D23, FOXO3B, CTSH, LRRN3, GSDMD, CASP7, RIMS4, ZNF133, RNF19A, AFAP1, MTBP, ITM2C, NMI, CIDEB,
BCL2L11, RAB6C, NCOA1, ZNF84, PTPRJ, NAA40, TRPC1, MOK, LARGE2, HSPA13, MAP3K9, SEPTIN9, PTPRC, NCOR2, NFE2L3, KCNG3, ZNF614, ABCB1, ALLC, ADM2, KCNJ16, F13A1, UBTD2, ARHGAP20, CASZ1,
PHGDH, TRIM21, ATG13, AGAP9, TMX4, TRIB2, ZNF37A, ACP5, IGL, CNTLN, CHMP2B, PYDC1, C19orf18, COL5A1, MAN1A1, DAG1, ZNF532, MAP2K6, FMR1, APOL3, PLSCR1, ACVR2B, LAX1, TLR10, UBE2D1,
CBX7, CRAT, PRXL2C, ZNF846, VPS4B, PRKAR1A, SQLE, COL4A3, PELO, TIMM8B, CHPT1, SEPTIN8, RNF217, SYTL3, ETS1, ZNF496, ZC4H2, SH3YL1, GRAMD2B, CADM1, SYNJ2BP, MOV10, CPLANE1, CCL28, NME4,
TSTD1, SLC35G1, KIFBP, CRELD2, NRN1, USP46, CUZD1, GPR137B, OVOL2, SACK1H, DPY19L4, PATJ, VAV3, TMEM168, OAT, FCGR2B, CFTR, FRG2B, RIBC2, DNAJC5B, MFSD8, EXD2, ANKRD9, EPM2AIP1, ZNF426,
COPG1, SNURF, KRTCAP3, TMC5, USP40, URGCP, ARB2A, PITPNM2, ZMYND11, DNAJB6, BACH2, ABLIM2, RNASEL, SPRY1, NXPE3, FBP1, ZNF623, ZNF780A, ZNF391, EFR3A, DIP2C, STMN3, SLFN13, PYGO1, PHF13,
VILL, YBX3, ZNF75A, GPRIN3, ATP1B1, TMEM14C, HENMT1, LIMD1, NDUFB9, SVIP, SYPL1, KLRK1, LRRC69, MPP2, MRTFB, KANK1, USF3, FAM114A1, NAP1L5, TAS1R1, ACAD9, FZD8, TMCO4, ERO1B, DNASE2,
STK26, KBTBD7, RPTOR, HAAO, ZNF395, STYK1, GRID2, NPTX1, HACD4, BMP3, C5orf63, IFT74, AK7, CTNNB1, DAB2IP, ZNF844, TRIB1, NOL9, JDP2, CHST7, ZNF605, OTUD7B, ZCCHC14, NPLOC4, MTR,
PSMC4, ZNF124, GNG11, EDC3, ZNF134, FAM221A, CRYM, FOXC1, ABRACL, TMSB4Y, NR3C2, DYNC1I1, OLFML2A, MICOS10-NBL1, SNRPN, LOC100288966, ANK3, SMC1B, CYP51A1, SYNJ2, IMPG2, FOXP1, SOAT1, SLC19A2, MLLT3,
SKI, PCED1A, ZNF587, ZC3HAV1, ZSCAN18, H2AJ, POU2AF1, ZNF649, NENF, PKIA, LNPEP, IRF2, DPH6, PFKFB2, MMRN1, SNAPC5, ELOVL7, WDSUB1, GATM, PTPN18, ZNF16, ARMCX2, BANK1, OAS3, CGGBP1,
MNMIP1, PROX1, BCAS3, VPS35L, U2AF1L4, FAM184A, KDF1, CLCN4, C2CD5, ARL6, ARHGEF3, CD96, DCTD, RNMT, HOMER2, RBMS3, PDE7A, PIGY, MAML2, MLC1, PSMB9, ARMCX5, CHST10, SNX29, CCNT2,
SDK1, CD72, TRMT10B, ARMCX5-GPRASP2, DESI2, DOCK3, GPR183, MAN1B1, ZBTB38, CXXC4, AFF3, BMAL2, GTF3C3, GPRASP1, PCNX2, ZNF544, ZNF442, IRAK2, HEATR1, RIPK3, ZNF595, NKAPD1, ZYG11A, LCLAT1, TMEM254,
DAPK2, CD70, ZNF577, ZMAT2, RFX3, CA8, RTKN2, ATL3, NLRP1, MRPS6, SERINC5, IFT56, WNT3, UBE2G2, DCAF12, NKX6-3, SELENON, HSBP1, ZNF517, ZNF268, IVD, FCRL3, TANC1, SORBS2, CELSR1,
SEPSECS, SQOR, LIPG, PDLIM5, DRC9, PTPRF, P2RX4, ELOVL4, POU4F1, ZNF280D, GPRC5A, F8A1, SNX20, UGDH, ITGB8, HSBP1L1, UBE2W, SLC4A11, TPM2, SPINT1, DPY19L2, LACTB2, TFDP2, PEX10, ABCB6,
AGK, SLC49A4, H1-10, KLHL5, PDCD4, BEX2, ZNF211, MZF1, PON2, SCAMP5, HSPA12A, ZNF141, CEMP1, TMEM216, GRIN2D, SLC29A2, CCNL2, PDE6B, IFI35, ZNF283, RAB4A, CA9, CSMD1, AK5, LY75-CD302,
CD47, NCOA2, DYNLT1, RBMS1, AGR2, ARL13B, HEXB, VANGL2, SETMAR, BSPRY, PTPDC1, JMY, POGLUT1, BNIP3, POU2AF3, CFLAR, WDR70, GLB1, RAB25, GSKIP, KLHL21, MRPS21, ARHGAP21, KRIT1, CHL1,
CSTB, CASK, TRAM1, ARPP21, DDX39B, CABLES1, TES, ZNF776, CAVIN4, H1-0, MSMO1, EZR, DIXDC1, RAB39A, BCAP29, UBASH3B, FCHO2, ZNF91, GCA, SFXN5, AK1, EGLN1, CNKSR2, MROH1, HTATIP2,
APP, NAPEPLD, AKIP1, CAMK4, TCF7L2, ZNF382, ZNF827, RNF139, CEBPD, PYURF, HPDL, H4C15, ZBED8L, AGGF1, CNST, BET1, MPP3, GPR180, NDFIP1, SMAD1, SLC2A1, JRK, FA2H, ZNF274, ZNF529,
ZDHHC23, TIRAP, SLC16A6, SHTN1, ITGA6, SYNE2, ENY2, UBA5, SDHD, PNMA1, P4HA2, MORN3, FRG2, SLTM, FKTN, CNGB1, LPAR4, HLA-C, UBXN11, TFPI2, PLEKHO1, NPAT, SEM1, ZNF280B, POLR2G,
ZNF669, DHFR2, DCBLD1, CASP8, SCARB2, ERMN, IFITM1, ARAP2, ANKRD10, WDR11, CARD10, DUS4L-BCAP29, GINM1, YIPF5, ACCS, EIF1AD, TEC, ALKAL2, ZNF329, PMP22, NLRP7, ARHGEF33, OSBPL3, AHRR, ZNF518B,
BCR, B3GALT9, PSD3, HSD17B4, PDPR, YJEFN3, IGF2BP1, TFG, ZNF7, STOM, TCEAL4, HIVEP2, JAK3, FOXL1, MX1, PHYHD1, HIVEP1, FCGBP, NQO1, DGKA, ZBTB40, FBLN5, UGGT2, GCAT, MX2,
GSAP, PLAAT3, SPSB1, TTLL8, TATDN1, ZNF766, FAM91A1, DGKH, ZNF530, PKN3, IKZF2, RELL1, CFAP47, ESRP2, METTL6, MCAM, MPZ, BAG5, SERINC4, MDM2, RAB27A, ZNF793, SLIT3, MFAP1, PSMB1,
RPN1, ZBTB4, PDZD2, ATP6V1C1, ZNF891, RRAGA, ZNF571, PSMC2, WDR91, BOLA1, HMCES, RLN2, TJP2, WDR45B, APOL2, VPS13B, FAM24B, SLC44A1, ZNF8, ADCY9, SGSM2, MAP1LC3A, DNAJC11, GALNT2, C1orf216,
NYNRIN, NAP1L3, TMEM156, RALGPS2, TEAD4, RAVER2, ZNF180, N4BP2L1, MAP3K21, PJA1, NSMCE2, TP53BP2, RBFOX2, MYCBP2, CD24, ITK, GABARAPL1, LY6E, ANXA5, ZNF420, BBX, MAP4K3, ACOT2, CRTAM, ACOT1,
KLRC2, TYW2, USP7, PDE5A, GK5, SPOCK2, SDR42E1, SPINT2, DCAF4L1, MTMR2, PRSS16, ALG9, LRGUK, GGPS1, ECHDC2, TDRD7, SDHAF3, SOAT2, SLC35E3, TRIM23, SKOR1, AK4, CMTM3, THEM4, UCHL1,
ZNF32, ZNF814, CHI3L2, MTCL1, PHF21B, APLP2, PGGT1B, PARK7, TENT5C, GSTM1, CROT, ZIM3, VPS28, CD9, PELI2, ZNF613, ZNF140, ZNF512B, MARVELD2, CRBN, AAR2, CDIN1, PARVB, LBHD1, S100A11,
IFIT5, TAF2, ATRN, NRG3, TBCE, ZNF850, RHOU, PTCHD1, KRABD4, SPIN3, GPRASP2, TRIM61, ZNF550, ZNF567, USP51, SH3PXD2B, CPT1A, FAN1, DLL1, TC2N, DTX3, AURKC, SCN4A, HPGD, ZNF570,
DCAKD, TNS3, KIFAP3, CARMIL1, RDX, KLF8, TMEM174, ENPEP, ABLIM1, H3C7, DTD1, GPR75, TRNT1, NAIP, ZNF239, ZHX1, OGDHL, GMFG, EIF5AL1, MINPP1, GALC, WDR35

Study: GSE151612
